# Primer list, PMC5768675 (Table1)

Organism: Homo sapiens
Source: Enrichr library Table Mining of CRISPR Studies
Set type: hits from tables of published CRISPR screens

Genes (10):
- ACAN (aggrecan)
- ACTB (actin beta)
- ATF4 (activating transcription factor 4)
- COL2A1 (collagen type II alpha 1 chain)
- EDEM1 (ER degradation enhancing alpha-mannosidase like protein 1)
- HERPUD1 (homocysteine inducible ER protein with ubiquitin like domain 1)
- HSP90B1 (heat shock protein 90 beta family member 1)
- HSPA5 (heat shock protein family A (Hsp70) member 5)
- PPP1R15A (protein phosphatase 1 regulatory subunit 15A)
- XBP1 (X-box binding protein 1)

Study: PMC5768675
